Organism: Homo sapiens
Source: Enrichr library LINCS L1000 Chem Pert Consensus Sigs
Set type: genes differentially expressed after treatment with a drug or compound
Resource: https://maayanlab.cloud/sigcom-lincs/#/Download

Up-regulated or higher (246):
A2M, ABHD6, ADAMTS5, ADGRG2, ADORA2B, AHNAK2, AICDA, AIM2, AKR1B1, AKR1B10, AKR1C1, AKR1C2, ALDH1L1, ALDH3A1, AMPH, AP2B1, APOD, AQP3, AQP4, ARF3, ASPH, ASS1, ATP6V1D, BAG1, BANK1,
BPGM, BSG, C1QB, C1S, C3, CA12, CAPNS1, CAV1, CAV2, CCL4, CCND2, CD19, CD40, CD59, CD72, CD79A, CD81, CDO1, CEACAM5, CEACAM6, CEACAM7, CENPU, CHGB, CHI3L1, CHI3L2,
CHN1, CHST1, CLCA2, CLCA4, CLTB, CNPY3, CNR1, COG5, COL7A1, CORO1A, CPS1, CRYM, CSRP2, CSTA, CTNNA2, CXCL1, CXCL10, CXCL11, CXCL13, CXCL9, CYB5R2, CYFIP1, CYP26B1, CYP7A1, DHRS9,
DIO2, DST, DUOX2, DUSP2, EFNA5, EIF1AY, ELOVL2, EMP1, ERGIC2, F3, FABP4, FABP7, FBXO11, FMO3, FSCN1, FZD7, G6PD, GABRE, GABRP, GFAP, GLUL, GNE, GOLT1B, GPM6B, GPNMB,
GPRC5A, GRHPR, GRIA2, GSTP1, HEATR1, HOPX, HP, HSD11B1, IFITM3, IGFBP2, INA, IPCEF1, JAKMIP2, KCNN4, KCTD5, KDM5D, KDSR, KLHDC10, KLRF1, KRT13, KRT15, KRT17, KRT6A, KRT6B, KRT7,
KRT81, KYNU, LAMB3, LBH, LCN2, LMO3, LTF, LYN, MAN2A1, MDFIC, MEOX2, MET, MKNK2, MMP10, MMP12, MMP7, MMP9, MNS1, MREG, MS4A1, MUC4, MUC5B, MYDGF, NDNF, NME4,
NMNAT2, NR0B1, NRN1, NTRK2, OLFM1, P2RX5, PAEP, PAK6, PARP2, PAX5, PCOLCE2, PCSK1, PER2, PGAM1, PI3, PIN1, PITX1, PLAT, PLAUR, PLTP, PLVAP, PMEPA1, POLR2I, POPDC3, POU2AF1,
PRKD3, PSCA, PSMB9, PSMD3, PTHLH, PTN, RARRES1, RGS20, RNF167, RPS5, RTN1, S100A2, S100A8, S100A9, S100P, SCEL, SCGB1A1, SCGB2A2, SEC14L2, SELENOP, SEMA3A, SERPINB5, SERPINE2, SERPINF1, SERPING1,
SEZ6L2, SHC1, SLC16A2, SLC17A7, SLC1A3, SLC2A5, SLC35G2, SLC39A8, SLPI, SMAD7, SMYD2, SNAP25, SNX11, SPARCL1, SPATS2, SPRY2, SRPX2, STATH, STUB1, STX1A, SV2B, SYT1, TBC1D31, TBC1D9B, TCN1,
TEX10, TFF3, TGFBI, TIMP3, TIMP4, TLE5, TMEM100, TP63, TRIM2, TRIP6, TTC9, TUBB2A, TXNDC9, UAP1, UBA6, UBE3C, VSNL1, WASF1, WFDC2, WNT5A, ZBED2

Down-regulated or lower (241):
ABCC4, ADA2, ADD3, ADGRG6, ADIRF, AEBP1, AFF1, AFP, AGTR1, AHNAK, AHR, ALDOB, ANPEP, ANXA3, ANXA5, APOA1, APOA2, APOB, APOBEC3B, ARG2, ARHGAP15, ARHGAP29, ARL4A, ASPN, ASRGL1,
ATP1B3, ATP6V1C1, BCAM, BCL2, BEX3, BEX4, BGN, BICC1, BMX, BNC2, BST2, BTG2, C5, CBX3, CD4, CD9, CD93, CDH1, CDKN1B, CFP, CHST15, CILP, CLC, CLEC7A, CLU,
COL14A1, COL18A1, COL4A3, COQ8A, CPA3, CPVL, CRP, CSGALNACT1, CST3, CXCL12, CYFIP2, DACH1, DAPK1, DCN, DCT, DDAH1, DES, DHCR24, DLK1, DPP4, EAPP, EPCAM, EPHX2, ERBB4, ERG,
ESRP1, ETS2, F2RL1, FAM111A, FAM117A, FBP1, FCER1A, FCN1, FGFR3, FILIP1L, FN1, FNBP1L, FRY, FST, FUBP1, GATA3, GATA6, GCH1, GGT1, GGTLC1, GLDC, GMPR, GNAQ, GPR183, GPX2,
GSTM3, GYG1, HEPH, HERC5, HEXB, HIC2, HSD17B2, HSPB8, ICAM2, IFI6, IGSF3, IL32, IL6ST, ISG15, ISYNA1, ITGA2B, ITGB3, JAG1, KCNJ16, KIF5C, KRT19, LAMA5, LAPTM4B, LDOC1, LEPR,
LGALS2, LMCD1, LRRC15, LSM5, LTBP1, LXN, MAF, MANSC1, MAOB, MAPK13, MBNL1, MBNL2, MCTP1, METTL9, MFAP2, MGAM, MITF, MT1F, MYB, MYH10, MYL1, MYOF, NADK, NANOG, NAV2,
NLRP3, NOTCH2, OBSL1, P2RX4, PBX1, PBX3, PCSK1N, PDGFC, PEG10, PEG3, PHACTR2, PHF10, PLAC8, PLK1, PLN, PLSCR4, PNMA8A, PRKAR2B, PRKCH, PRODH, PROM1, PTGER2, PTTG1IP, PUDP, QPRT,
RAB29, RBM34, RBM47, RGS1, RIN2, RNF144A, RPS27L, RPS6KA5, S100A10, SAMSN1, SCD5, SCN3A, SELL, SELPLG, SEMA6A, SERINC5, SERPINA1, SFRP4, SH3TC1, SHTN1, SLC16A5, SLC37A1, SLC37A4, SLC3A1, SLC4A4,
SLC7A7, SMC1A, SNX10, SOX17, SPINT2, SPP1, STAR, STK10, STON1, STX3, SULT1A1, SVIL, TACSTD2, TARP, TGFBR2, THBS1, THBS2, TJP2, TLR4, TM4SF1, TNFRSF1B, TNIK, TNNC1, TNNI2, TNNT1,
TNS3, TSPAN4, TSPYL5, TTC39A, TTN, TXNIP, TYR, USP13, VCAN, VIL1, VNN1, WBP1L, WWC1, YWHAZ, ZFP36L2, ZNF331

Gene set: Tyrphostin-47
